CPC006 NCIH508 6H-ct-200783-10.0
Homo sapiens, Enrichr library LINCS L1000 Chem Pert

Set type: genes differentially expressed after treatment with a drug or compound
Resource: https://clue.io/

Up-regulated or higher (122):
- SSTR3 (somatostatin receptor 3)
- EDEM3 (ER degradation enhancing alpha-mannosidase like protein 3)
- LOX (lysyl oxidase)
- CAPZA2 (capping actin protein of muscle Z-line subunit alpha 2)
- C5 (complement C5)
- VWA7 (von Willebrand factor A domain containing 7)
- ZNF329 (zinc finger protein 329)
- NR0B2 (nuclear receptor subfamily 0 group B member 2)
- HEBP1 (heme binding protein 1)
- ACTG1 (actin gamma 1)
- CLCNKB (chloride voltage-gated channel Kb)
- ZP2 (zona pellucida glycoprotein 2)
- ZZZ3 (zinc finger ZZ-type containing 3)
- ADD3 (adducin 3)
- POLR1HASP (POLR1H antisense, pseudogene)
- PLXNA1 (plexin A1)
- ATP6V0C (ATPase H+ transporting V0 subunit c)
- CTF1 (cardiotrophin 1)
- HLF (HLF transcription factor, PAR bZIP family member)
- ARHGAP28 (Rho GTPase activating protein 28)
- NOX4 (NADPH oxidase 4)
- XYLB (xylulokinase)
- IGHM (immunoglobulin heavy constant mu)
- HOMER2 (homer scaffold protein 2)
- PLXDC1 (plexin domain containing 1)
- RPL18 (ribosomal protein L18)
- HSP90B1 (heat shock protein 90 beta family member 1)
- SH3BP5 (SH3 domain binding protein 5)
- SLC27A3 (solute carrier family 27 member 3)
- SLC29A1 (solute carrier family 29 member 1 (Augustine blood group))
- ZNF84 (zinc finger protein 84)
- BBX (BBX high mobility group box domain containing)
- DDX4 (DEAD-box helicase 4)
- SLC30A10 (solute carrier family 30 member 10)
- FGA (fibrinogen alpha chain)
- SLC3A2 (solute carrier family 3 member 2)
- PODXL (podocalyxin like)
- PPWD1 (peptidylprolyl isomerase domain and WD repeat containing 1)
- KCNMA1 (potassium calcium-activated channel subfamily M alpha 1)
- MIA2 (MIA SH3 domain ER export factor 2)
- FN1 (fibronectin 1)
- PRX (periaxin)
- CLU (clusterin)
- PTK2B (protein tyrosine kinase 2 beta)
- UBQLN2 (ubiquilin 2)
- P4HA2 (prolyl 4-hydroxylase subunit alpha 2)
- COPZ2 (coat protein complex I subunit zeta 2)
- IMPG1 (interphotoreceptor matrix proteoglycan 1)
- PLSCR2 (phospholipid scramblase 2)
- LILRB3 (leukocyte immunoglobulin like receptor B3)
- DKFZP434A062 (uncharacterized LOC26102)
- ZNF839 (zinc finger protein 839)
- ITGB2 (integrin subunit beta 2)
- CETN1 (centrin 1)
- CEP104 (centrosomal protein 104)
- NALF1 (NALCN channel auxiliary factor 1)
- CEP68 (centrosomal protein 68)
- DKK3 (dickkopf Wnt signaling pathway inhibitor 3)
- REG1CP (regenerating family member 1 gamma, pseudogene)
- ZNF93 (zinc finger protein 93)
- HLTF (helicase like transcription factor)
- NREP (neuronal regeneration related protein)
- IL27RA (interleukin 27 receptor subunit alpha)
- PPP1R14B (protein phosphatase 1 regulatory inhibitor subunit 14B)
- FOXC2 (forkhead box C2)
- ITGB3 (integrin subunit beta 3)
- SNCA (synuclein alpha)
- ZZEF1 (zinc finger ZZ-type and EF-hand domain containing 1)
- SPPL2B (signal peptide peptidase like 2B)
- ZRSR2 (zinc finger CCCH-type, RNA binding motif and serine/arginine rich 2)
- ZNF10 (zinc finger protein 10)
- ADCY2 (adenylate cyclase 2)
- ZNF586 (zinc finger protein 586)
- NR0B1 (nuclear receptor subfamily 0 group B member 1)
- UBE2C (ubiquitin conjugating enzyme E2 C)
- ZNRF4 (zinc and ring finger 4)
- CDHR1 (cadherin related family member 1)
- ASAP2 (ArfGAP with SH3 domain, ankyrin repeat and PH domain 2)
- CALD1 (caldesmon 1)
- AHNAK (AHNAK nucleoprotein)
- CCDC59 (coiled-coil domain containing 59)
- FAM149B1 (family with sequence similarity 149 member B1)
- SLC22A1 (solute carrier family 22 member 1)
- CASP1 (caspase 1)
- AZGP1P1 (AZGP1 pseudogene 1)
- RITA1 (RBPJ interacting and tubulin associated 1)
- KNL1 (kinetochore scaffold 1)
- HAVCR1 (hepatitis A virus cellular receptor 1)
- BRAP (BRCA1 associated protein)
- AQP1 (aquaporin 1 (Colton blood group))
- OR10H2 (olfactory receptor family 10 subfamily H member 2)
- PHGDH (phosphoglycerate dehydrogenase)
- DICER1 (dicer 1, ribonuclease III)
- ENSA (endosulfine alpha)
- CCL17 (C-C motif chemokine ligand 17)
- NFIB (nuclear factor I B)
- SPINK2 (serine peptidase inhibitor Kazal type 2)
- TBC1D9B (TBC1 domain family member 9B)
- ARL6IP1 (ARL6 interacting reticulophagy regulator 1)
- BRD3OS (BRD3 opposite strand)
- AP2S1 (adaptor related protein complex 2 subunit sigma 1)
- DTNA (dystrobrevin alpha)
- ANKRA2 (ankyrin repeat family A member 2)
- ATP2A3 (ATPase sarcoplasmic/endoplasmic reticulum Ca2+ transporting 3)
- BPESC1 (blepharophimosis, epicanthus inversus and ptosis candidate 1)
- RNF34 (ring finger protein 34)
- APOE (apolipoprotein E)
- ZNHIT1 (zinc finger HIT-type containing 1)
- ZPBP (zona pellucida binding protein)
- DNAI2 (dynein axonemal intermediate chain 2)
- RFX1 (regulatory factor X1)
- MFNG (MFNG O-fucosylpeptide 3-beta-N-acetylglucosaminyltransferase)
- PIGF (phosphatidylinositol glycan anchor biosynthesis class F)
- SMC1A (structural maintenance of chromosomes 1A)
- ERLIN1 (ER lipid raft associated 1)
- CDC45 (cell division cycle 45)
- HEMK1 (HemK methyltransferase 1, mitochondrial release factors N(5)-glutamine)
- SHTN1 (shootin 1)
- ADH5 (alcohol dehydrogenase 5 (class III), chi polypeptide)
- PPAN (peter pan homolog)
- L1CAM (L1 cell adhesion molecule)
- NQO2 (N-ribosyldihydronicotinamide:quinone dehydrogenase 2)

Down-regulated or lower (65):
CDK10, CHEK1, CALML5, ALOX5AP, NPBWR2, HBS1L, ZNF821, CCDC33, BBS7, ALG8, C2CD2, EYA2, ASIC3, AUP1, DNAH17, GATA3, SLC25A14, JADE2, AKR1C1, LAMA3, SMNDC1, NPRL2, PMP22, CCDC40, RFX5,
SESN1, GRIK3, PMPCA, HOXB8, NUS1P3, RBM6, MAPKAPK2, EPS8, HIKESHI, ASGR2, PPP2R5D, CTNND1, RECK, CD209, DDB2, DCAF8, HS3ST1, ATP5MG, CIB2, OTUB1, EFHD1, FLJ13224, DUSP3, SINHCAF, TPD52L2,
ARID3B, AP3S2, GUF1, ZMYM2, INPP1, RXYLT1, BABAM2, CCDC25, ATXN7L1, CDC34, CALM1, ARL2BP, DCP1A, CYP4A11, DDX3X
